Organism: Homo sapiens
Source: Enrichr library LINCS L1000 Chem Pert
Set type: genes differentially expressed after treatment with a drug or compound
Resource: https://clue.io/

Up-regulated or higher (15):
ABCA1, ADAMTS7, ALDOB, ANKRD12, BAG4, CALU, CD81, CEP97, CLN3, CTRB2, EP300, GYS1, HLA-DOA, PTK2B, SYNGR3

Down-regulated or lower (4):
APOE, CDKN2D, DCAF8, GJB3

Gene set: CPC012 A375 6H-mls-0091944.0001-10.0
